DMRT1 KO MOUSE GSE27261 CREEDSID GENE 2740 UP
Mus musculus (genes given as human orthologs), ChEA3 benchmark signatures

Content: genes that go up after a single transcription factor is knocked out, knocked down or overexpressed (GEO study)

Genes (165):
POLR2L, ACSBG1, NEDD8, RPS27A, B4GALT1, ALDH1A1, PTGR1, RPL28, GPX1, RPLP2, PDPN, ELOVL5, PRDX2, CST3, BHMT, C3, RNH1, CTSD, UQCR11, HARS1, RPLP1, GSTM2, EPHX1, CD81, ECH1,
FTH1, RBBP7, ACAA2, SELENOP, NDFIP1, PSMA7, AARD, DBI, PPP1CA, VIM, MGP, MDH2, B2M, P4HB, EEF1B2, BRK1, RPS23, GSTP1, PGRMC1, RBP1, RPS10, HSD3B1, PCOLCE, SFXN3, PTTG1IP,
MYL9, AKR1A1, RPL27A, H2BC4, TUBA1A, RPL10, RPS12, NDUFB11, RPL35, PSAT1, TUBA1B, PGD, TAX1BP3, SNRPE, COX6A1, HSPA8, RPL34, RPL14, ABRACL, SLC25A4, RPL23A, JAK3, RPL36A, RPL17, PPIB,
HMGN1, RPL4, COX6B1, C1QB, S100A10, UQCRH, IL5, HOXD9, NENF, AP2M1, RPL3, ATP5MC3, ALAD, LGALS1, OAZ1, ROMO1, MMD2, GSTM1, RPL39, TTC13, RPS9, TMEM86A, RPL11, NXF3, MRPL52,
SNX17, TMEM176B, INO80, TYROBP, POMP, IDH3G, ECI2, GSTA4, PGAM1, RPL18A, SLC25A5, PSMB4, RPS21, TMX2, NDUFA1, COL6A1, RPL8, CLU, NDUFV3, TMBIM6, NME2, GAPDH, FKBP3, HADH, HSPE1,
LDHB, SIN3B, SPARC, ACAT2, IFITM2, MYL6, RPS5, S100A11, INHA, SSR3, HTRA1, PSME1, SSR2, CHCHD10, COL4A2, TLE5, IFITM3, RPS8, IDH1, FXYD6, PRDX1, GCSH, UQCC5, RPL19, RPL7A,
TMSB4X, AMHR2, HDAC6, LY6E, SERPING1, LAPTM4B, RPL10A, RPL6, CHCHD2, HSD17B10, TMEM184A, CSTB, RPL27, DSTN, ECM1
